Sulfatinib_SW 900
Homo sapiens, Harmonizome dataset Tahoe Therapeutics Tahoe 100M Perturbation Atlas

Sulfatinib perturbation in SW 900 cell line (Tahoe Therapeutics)

Set type: drug perturbation
Association: gene-drug perturbation associations by differential expression of gene following drug perturbation
Measurement: gene expression by RNA-seq

Increased expression (100):
NAMPT PTGS2 CXCL8 HIF1A AHR NPM1 ITGA2 GAPDH CANX FNDC3B TXNIP OGA ERO1A FTH1 NRIP1 PRRC2C GOLGA4 ZNF292 UBR5 HSPA5 MAP4K4 RUNX2 ELL2 ETNK1 RNF145
EREG GBE1 PTK2 MCTP2 B4GALT5 GPCPD1 TFG TENT2 CAB39 MAP3K5 TM9SF3 KMT2E ITGA1 SUCO CD109 ACBD3 TPR SOD2 COPA RICTOR OSMR BNIP3 CENPF EPS8 RBM39
HSP90AB1 MAP3K2 ARHGEF12 SPTBN1 RTN4 HSP90B1 SPRED1 HELZ NEK7 SEC23A MYH9 KMT2C HNRNPU HS2ST1 MNAT1 RB1CC1 WAC P4HA1 JMJD1C CTNND1 KTN1 LIFR PELO COG5 NUP58
SLTM PLEKHA5 SMOX NRP1 SMAD3 IL6ST APP CDC73 PPFIBP1 FAM13A PTBP3 SFXN1 ANKRD28 POLR2A DST USP12 PTPN14 APLP2 PPP2R2A ADAM17 IRAK3 PLOD2 WDR26 HUWE1 WDR45B

Decreased expression (100):
NRG1, CYP1B1, HMGA2, TMSB10, EFNA5, FN1, NDRG1, IFI27, ACTG1, VCL, SLC5A3, MRPS6, KCNMA1, STC2, SOX4, ZSWIM6, AEBP2, KCNQ5, S100A6, INTS6, ZFP36L1, LOC102724023, PTMA, TPT1, LIMCH1,
GRB10, SYT1, TRIO, PALLD, S100A10, POTEF, VIM, RASAL2, SLC35F3, SFRP1, EGR1, FTL, CADM1, DNAH5, MCL1, SOX5, HMGA1, LMNA, ERRFI1, TMSB4X, HSP90AA1, HLA-B, SERPINE2, AGAP1, PRKCA,
NTN4, TENM4, LRRC23, ATP1B1, IMMP2L, NUCKS1, ABR, EXT1, DUSP6, SLC38A2, PLCB1, LY6E, FLNB, TSHZ2, EGFR, TM4SF1, ASPH, IGFBP3, RABGEF1, CDH11, CTBP2, RPL35A, IFI6, WSB1, MYOF,
UBASH3B, IER3, AKAP12, TGFB1, RANBP17, RAI14, JUN, PITPNC1, SCD, FOSB, MT2A, IGFBP5, GNAS, CCND1, LOXL2, RPL9, TNS3, SAMD4A, PLIN2, SHC3, MLPH, RPS24, CTSD, FBXO11, MX2
